Organism: Homo sapiens
Source: Enrichr library HDSigDB Human 2021
Set type: gene signatures collected for Huntington's disease research
Resource: https://www.hdinhd.org/

Genes (911):
AADACL2, ABAT, ABCA1, ABCA2, ABCA3, ABCB7, ABCB9, ABCC9, ABCD1, ABCG5, ABLIM3, ACAA2, ACAT2, ACIN1, ACSF2, ACSL4, ACTN4, ADAD2, ADAM33, ADAMTS2, ADAMTS5, ADAT1, ADGRV1, ADH7, AFF4,
AHNAK, AIFM3, AKAP10, AKT2, ALDH1A3, ALG6, ALPK1, AMBRA1, AMD1, AMOT, ANAPC10, ANGPT1, ANKRD11, ANKRD33B, ANKRD60, ANKS1B, ANXA13, AP1S3, AP2B1, APIP, ARFGAP2, ARHGAP24, ARHGAP25, ARID3B, ARL11,
ARPC1A, ASB2, ASB6, ASIP, ASL, ATOH7, ATP2B2, ATP6V0D1, ATP6V0E1, ATP7B, ATXN7L3, AVL9, AVPI1, B3GALT1, B3GALT2, B3GNT5, B3GNT9, BAG2, BATF, BBC3, BBS1, BBS7, BCAT2, BFAR, BLNK,
BLOC1S6, BMPR1B, BOLA2, BOLA2B, BPIFB6, BRAT1, BRD10, BZW2, C1S, CA8, CACFD1, CACHD1, CACNA2D3, CALHM5, CAMSAP1, CAP1, CATSPERG, CBR1, CBY2, CCDC182, CCDC186, CCDC50, CCDC57, CCDC63, CCDC88B,
CD200R1, CD200R1L, CD2AP, CDC40, CDH11, CDH13, CDH24, CEACAM1, CEACAM21, CEACAM5, CEACAM6, CEACAM7, CELSR1, CELSR2, CENPO, CENPQ, CENPT, CEP41, CES1, CES1P1, CFAP44, CFAP58, CFAP91, CFDP1, CGN,
CHMP2A, CHMP4B, CHMP4BP1, CHN1, CHRNA3, CHST12, CIB1, CKLF, CKM, CLASP2, CLCA4, CLEC10A, CLIP1, CLIP3, CLPB, CLRN3, CLSPN, CMTR1, CNBP, CNOT2, CNOT6, CNOT8, CNOT9, CNPY3, COL14A1,
COL27A1, COL7A1, COPE, COX15, COX8C, CPEB4, CPLX3, CRACR2B, CRCT1, CRHR1, CRLF3, CRLS1, CRYBA4, CRYGS, CSF3R, CSTA, CTF2P, CTNNA2, CTNS, CTU1, CUL1, CUL3, CXCL13, CXCL9, CYB5R5,
CYP2B6, CYP2D6, CYP2D7, CYTH1, CYTH3, DAGLA, DAZ1, DAZ2, DAZ3, DAZ4, DAZL, DCDC2C, DCP1A, DCUN1D5, DDX10, DDX51, DEFA5, DEPP1, DERL2, DES, DFFB, DGKA, DGKE, DHX9, DIDO1,
DLG3, DMKN, DNAJA3, DNAJB13, DNAJC16, DNAJC17, DOC2A, DOCK7, DOHH, DPAGT1, DPEP1, DPY30, DRD2, DSG4, DTWD1, DUS4L, DUSP18, E2F1, E2F6, EAF2, ECHDC3, ECI2, EDA2R, EFCAB14, EFNB1,
EGR2, EIF2A, EIF2B4, ELF2, ELMO1, ELMO2, EML6, ENPP4, EPG5, EPOR, EPSTI1, EYA1, FAAH, FADS2, FAM110D, FAM120C, FAM76A, FAM89B, FARP1, FASTKD3, FBXL17, FBXO45, FBXO46, FBXW9, FCHSD2,
FGD5, FGF10, FGFBP1, FGFR2, FHL5, FHOD3, FLRT3, FNBP4, FOLH1, FOLH1B, FOSL2, FOXJ1, FOXK1, FPR1, FRYL, FTH1P19, FTHL17, GABRB3, GABRG2, GALC, GALE, GALNT18, GALNT6, GATA1, GDNF,
GEMIN7, GET3, GIMAP5, GIMAP7, GIN1, GMPPA, GMPPB, GNPDA1, GOLT1B, GPR162, GPX5, GRHPR, GRIK3, GRM8, GRPR, GRTP1, GSS, GSTM2, GSTO2, GTPBP1, GTSF1, GUCY1B2, H1-3, H2AC4, H2AC8,
HABP2, HDGF, HIBCH, HIC1, HID1, HLA-DOB, HMG20B, HMGN3, HNF4A, HNF4G, HOMEZ, HOXB3, HOXB9, HOXD13, HSCB, HSFY1, HSFY2, HSPA12A, HTR2B, IDH2, IDO1, IDS, IER3, IER3IP1, IFI27,
IFI27L1, IFI27L2, IFITM1, IFITM2, IFITM3, IFNA1, IFNA10, IFNA13, IFNA14, IFNA16, IFNA17, IFNA2, IFNA21, IFNA4, IFNA5, IFNA6, IFNA7, IFNA8, IFNAR2, IFNLR1, IFT38, IFT74, IGBP1, IGBP1C, IGF2,
IGSF10, IGSF21, IGSF23, IGSF6, IL9R, ILRUN, IMPACT, INAFM1, INKA1, IPO9, IPPK, IRAK3, IRGQ, IRS4, IRX5, ITIH5, IWS1, JADE2, JAK3, JDP2, JOSD2, KAT14, KATNA1, KAZN, KCMF1,
KCNE3, KCNH5, KCNK9, KCNN1, KCNS1, KDM1A, KDM8, KIAA2013, KIF21B, KIFBP, KLF11, KLF4, KLHL9, KLK1, KLRC4-KLRK1, KLRK1, KMT5A, KNDC1, KRABD5, KRIT1, LAMA4, LAMA5, LAMB1, LAMP3, LARP1,
LAT2, LBH, LDHB, LECT2, LEP, LGALS4, LIAS, LIF, LINC02210-CRHR1, LIPE, LMO1, LOXL2, LPCAT2BP, LRG1, LRRCC1, LSM1, LSM2, LTBP1, LYPD8, LYZ, MAD2L1BP, MAGEA1, MAGEA10, MAGEA11, MAGEA12,
MAGEA2, MAGEA2B, MAGEA3, MAGEA4, MAGEA6, MAGEA8, MAGEA9, MAGEA9B, MAGEB1, MAGEB2, MAGEB4, MAGEB6, MAGEB6B, MAP3K15, MARCHF7, MATN1, MBTPS2, MC4R, MCHR1, MCPH1, MDM2, MED28, MEDAG, MEGF9, MEP1A,
MEP1B, METTL3, MEX3B, MGAT5, MGME1, MIB1, MICALL2, MICU3, MLH3, MLLT3, MLST8, MMAB, MMP25, MOB3C, MOSMO, MOSPD3, MOV10, MPEG1, MPI, MPL, MRPL23, MS4A19P, MSANTD2, MSN, MTCH2,
MTERF1, MTHFS, MTHFSD, MTMR3, MVB12A, MXI1, MYDGF, MYO3B, MYO9A, MYO9B, MYOT, MYT1L, N4BP3, NAA38, NADSYN1, NAGK, NAGPA, NBEAL1, NBN, NCAPH2, NCOR1, NDUFS3, NECAB3, NEK1, NEK8,
NFRKB, NIN, NIPAL2, NKX1-2, NLGN2, NOTCH3, NOXRED1, NPR3, NPRL2, NRDC, NSD2, NSL1, NSMAF, NUCKS1, NUDT9, NUMBL, NUP50, NWD1, NXF2, NXF2B, OAF, ODAD4, OGFRL1, OGT, OIP5,
OLA1, OPA1, OR1E1, OR1E3, OR1N1, OR4C45, OR4D10, OR51G2, OR52M1, OR5AN1, OR5G3, OR5P2, OR5P3, OR5W2, OR8G1, OR8G5, OR8K3, OSBP, OVCA2, P2RX1, P2RY6, PAM, PAN2, PANK2, PAQR4,
PARP11, PARP3, PARP8, PCDH8, PCDHGA8, PCED1B, PCNX4, PDCD6, PDE10A, PDLIM1, PDYN, PDZD2, PDZRN4, PEX11A, PEX5L, PFDN1, PFDN5, PGC, PGLYRP4, PGP, PHF20, PHF20L1, PHIP, PIK3R4, PINLYP,
PIPOX, PJA2, PKLR, PKN1, PKP4, PLCG2, PLEKHF2, PLEKHG3, PLPP3, PLPPR5, PLS3, PMPCB, PNISR, PNOC, POLR3B, PPCDC, PPIL1, PPIP5K1, PPIP5K2, PPP1CC, PPP1R2, PPP1R2B, PPP1R2P1, PPP4C, PPP4R4,
PRDX5, PREX2, PRKAR2B, PRKCG, PRKDC, PROCA1, PROS1, PRPF3, PRR15, PRSS33, PSG1, PSG3, PSG4, PSG6, PSG7, PSG8, PSG9, PTEN, PTGIR, PTGS1, PTP4A2, PTPMT1, PTPN22, QKI, QRFPR,
RAB17, RAB4B, RAB6A, RAB6C, RAB6D, RAB8A, RABGAP1L, RAD51AP1, RAD51AP2, RALGAPA1, RAP2A, RAPGEFL1, RASEF, RASL10A, RASL11A, RBBP4, RBBP7, RBM38, RBM7, RBMY1A1, RBMY1B, RBMY1C, RBMY1D, RBMY1E, RBMY1F,
RBMY1J, RBPJ, RCCD1, RCHY1, RDH13, REG3A, REG3G, RELT, REPS2, RET, RETN, REXO4, RFTN1, RFX3, RGP1, RGS3, RHBDD2, RHCE, RHD, RHOT2, RIT1, RITA1, RMND5B, RNF150, RNF167,
RNF19A, RNF2, RNF212, ROR2, RPGRIP1, RPL27A, RPL34, RPS6KA5, RTN4R, RUSC1, S1PR3, S1PR4, SACK1F, SALL4, SCCPDH, SCGN, SCN2A, SCN3B, SCN9A, SCTR, SDC1, SDCBP2, SDHAF4, SELENBP1, SEMA5B,
SEPTIN7, SERINC2, SERP1, SERPINB6, SERPINC1, SETD5, SF3B2, SFR1, SFXN1, SGSH, SH2D7, SH3RF3, SHCBP1, SHQ1, SIAH1, SIPA1L2, SKP2, SLC12A6, SLC13A4, SLC17A1, SLC22A10, SLC22A12, SLC22A25, SLC22A9, SLC24A5,
SLC2A4, SLC35D1, SLC35F3, SLC38A9, SLC43A3, SLC48A1, SLC4A1AP, SLC4A9, SLC60A1, SLC6A8, SLCO1A2, SLF1, SLFN11, SLFN13, SLMAP, SMAD1, SMAGP, SMC2, SMG9, SMIM8, SMNDC1, SMOX, SMYD5, SNRNP27, SNX13,
SNX31, SOX2, SPATA31D1, SPATA31D3, SPATA9, SPC25, SPRING1, SPRY1, SPTBN1, SPTSSA, SRD5A1, ST14, STAMBPL1, STARD8, STAT3, STK31, STK32B, STRIP1, STT3A, STXBP5L, STXBP6, SUCO, SULF1, SULT1E1, SUMO2,
SUMO3, SURF1, SV2C, SVIL, SYAP1, SYNJ2BP, SYP, SYT7, TAB1, TAF1, TAF1L, TASOR, TBC1D4, TBCCD1, TBXAS1, TCEAL8, TCF7L2, TDRD1, TEK, TERT, TEX12, TEX46, THAP4, TIAL1, TICAM1,
TIMM44, TIMM50, TIMP2, TIPIN, TJAP1, TLE4, TMC5, TMED3, TMEM14B, TMEM14C, TMEM14DP, TMEM14EP, TMEM229A, TMEM69, TMTC3, TNFRSF8, TNFSF13B, TNKS, TNPO1, TP53I11, TP53RK, TPST1, TRAF3, TRAPPC2, TRAPPC6A,
TRAPPC6B, TRIB3, TRIM35, TRIM61, TRIM65, TRIM69, TRPC4, TRPT1, TSPAN12, TSPAN33, TSPYL1, TSPYL6, TTYH3, TUBGCP3, TUFT1, TWNK, TYK2, UBE2L6, UBL4B, UBXN8, UCHL3, UCN, UCP2, UGT2B10, UGT2B11,
UGT2B15, UGT2B17, UGT2B28, UGT2B4, UGT2B7, UNC79, UNCX, UPP1, UQCR11, USP53, VAMP1, VAPA, VAT1, VAV2, VPS33A, VPS37C, VPS45, WDR18, WDR27, WDR70, WIZ, WNT4, WNT7A, WRNIP1, XPA,
YEATS2, YIPF1, YTHDF3, YWHAB, ZBTB22, ZC3H14, ZCCHC3, ZDHHC20, ZDHHC24, ZFP1, ZFP2, ZIC1, ZMAT2, ZMYM1, ZNF148, ZNF185, ZNF212, ZNF267, ZNF319, ZNF341, ZNF354A, ZNF354B, ZNF385A, ZNF398, ZNF511,
ZNF574, ZNF592, ZNF608, ZNF654, ZNF670, ZNF703, ZNF746, ZNF750, ZNHIT3, ZNRF4, ZSWIM3

Set: Genes Down-Regulated In Expression In Striatal Cells Of HdhQ109 HD Mice GSE42107
Study: GSE42107
